Organism: Homo sapiens
Source: Enrichr library LINCS L1000 Chem Pert
Set type: genes differentially expressed after treatment with a drug or compound
Resource: https://clue.io/

Up-regulated or higher (178):
KIF2C REX1BD VWA7 EDEM3 ZNHIT3 CDC45 TRAPPC3 TRAP1 ADIPOR1 CCDC144A POLD4 ATF1 ZNF79 CYP39A1 IRS1 ADCYAP1 FLT1 ACAP1 ZZEF1 ZNF787 AURKB CPD HSD17B11 CACNA2D2 ACOX3
GRM5 IFNA2 EDA DPT UBQLN2 BEX4 CYP2W1 CDHR1 COL1A1 FAM53C HNRNPH3 CCL25 OR2B2 ZNF783 CORIN CNKSR1 CA14 MAIP1 CD40 PLS1 L1CAM ANXA2P1 JUN PRPH C2CD5
GTSE1 FOXRED2 CORT GUCY1B1 DNMT3L DNAH9 H4C1 ADRA2B CCNA2 AKR1C2 GUCY1B2 UBE2C PRKAG2 BAP1 NAXD EXOSC8 ZPBP SGF29 CRBN EIF1AX ACTG1 HFE ADH1B BCL10 LSM14A
CPNE3 CPA4 EHD1 EMC7 TRIM13 FOXE1 HIGD1B ZYX DSE GTF2F1 CBLL1 SNCA CT62 EPN2 HCG9 CRYGB ETV2 HNRNPDL PHKB COPS7A RSU1 COL8A2 CLIP1 CHMP4A GRID2
GRK6 ASRGL1 CEP76 ADAM10 RAB27A CMPK1 ANKRD12 PLCE1 CENPI CRYGC CALM3 IDUA JPT2 NOTCH1 ERLIN1 DNAI2 PUDP HIGD2A FBXW11 ACAN CROCC KLHDC2 DTX3 COX16 ZNHIT6
ATP1A1 RPA2 CENPN RBM15B RNF19A HNF4G DCTD PKP3 BTF3P11 FOSL2 ENPEP UNC93B1 RRAGA LAP3 CYP2R1 BCKDK DHRS7 AQP1 APOE CHEK1 BCR DCAF10 CNMD ADH5 ZRSR2
SDHAF3 PTK2B CCND1 ZNHIT2 EIF2S2 EZH1 PAX4 FTSJ1 CAPN10 MNAT1 CASKIN2 CCR9 BBLN CCT6A CACNA1D FSCN1 TCF21 AP1S1 DSC2 LGALS4 CAV2 EPOR MPIG6B BCL2L14 GYS1
CYP2J2 ANP32A CASP1

Down-regulated or lower (119):
ACTR5, ADAM5, ADGRE3, ADRB2, AHCYL2, ALAD, ALOX12, ALOX12B, ALPK1, AMD1, AMH, ANKHD1, ANKLE2, ANXA3, APC2, API5, APP, APPBP2, ARAP3, ARL1, ASAP3, ASB8, ASNS, ASTN1, ATP6V1A,
ATP6V1D, ATP8B4, AURKA, BBS4, BCL6, C19orf53, CACNA1I, CACNB1, CACNG2, CALML5, CASK, CCNK, CD164, CDC123, CDC14A, CDC16, CDH18, CDHR5, CDK7, CEP85, CES3, CLIC3, CNOT4, COX5B, COX6A1,
CR2, CRK, CRYAB, CTNNAL1, CYP21A2, CYP2C9, DBN1, DCAKD, DDX3X, DEGS1, DNAH6, DOT1L, DPY19L2P2, DTNB, DUSP3, DUSP7, EED, EGFL6, EPHB1, ESRRA, FKBP1A, FKBP4, FOLH1, FRAT2, FXYD3,
GABPB1, GABRR2, GAS7, GFI1B, GMIP, GPR161, GPX7, GRN, GTPBP4, GUCY1A2, H2AC4, H2AC6, HBB, HIF1AN, HLA-DMA, HMGCS1, HPGDS, IKBKE, INKA2, KCND3, KIF14, KIFBP, KRT31, LAGE3, LINC01565,
LPGAT1, LYRM1, MAPKAPK2, MELK, OXCT1, PHGDH, PLPP1, PPP1R13B, PTPRC, RAI14, RPL39L, SMC4, SPAG7, STAT5B, TGFBR2, TRAPPC6A, USP7, ZC2HC1C, ZNF451

Set: CPC005 PC3 24H-rhodomyrtoxin b-10.0
